Gene list: TUBB4A
Species: Homo sapiens
Database: Harmonizome dataset LINCS L1000 CMAP CRISPR Knockout Consensus Signatures
Description: tubulin, beta 4A class IVa. This gene encodes a member of the beta tubulin family. Beta tubulins are one of two core protein families (alpha and beta tubulins) that heterodimerize and assemble to form microtubules. Mutations in this gene cause hypomyelinating leukodystrophy-6 and autosomal dominant torsion dystonia-4. Alternate splicing results in multiple transcript variants encoding different isoforms. A pseudogene of this gene is found on chromosome X. [provided by RefSeq, Jan 2014] (NCBI Entrez Gene Database, 10382)
Link: https://ncbi.nlm.nih.gov/gene/10382
Set type: gene perturbation
Association: gene-gene associations by differential expression of gene A following perturbation of gene B
Measurement: gene expression by L1000 assay

Increased expression (249):
TFPI2, GNAS, PEG10, SRPX, EIF5A, MT1F, XIC, MT1X, SGCE, NFKBIE, MT1E, MT1G, KCNJ16, FN1, IGSF3, AKAP12, MT2A, MT1HL1, ZNF589, DHDDS, MT1H, ARHGAP29, PPP1R13B, GPM6B, ARMCX6,
HMOX1, NRN1, GNG11, XPNPEP1, CDKN1A, MAP4K4, NLRP2, ABCA8, SLC26A3, IGF2BP3, STK10, GJA1, A2M, PEG3, GPRC5B, PLAAT3, RFTN1, CXCL13, APOD, RUNX3, NPY1R, ITIH5, ARMCX1, EFNA1, IER5,
GPNMB, PDCD4, SI, MAGEA3, BASP1, EGFL6, ADGRG6, CYP4B1, ARID4B, KLHL24, GSDME, PFN2, ITPKB, FGB, SMARCA1, SFRP1, SERPINA3, TM4SF1, LPAR1, DUSP5, CPE, PCP4, VTCN1, ADAMDEC1, MXI1,
JADE3, MAOB, PPP1R16B, MID1, ZBTB10, ARMCX2, SAT1, NXN, RRAS2, NDN, MAGED2, MT1M, COL2A1, ATP1B3, ADGRL4, PBX1, USP13, ZNF91, TNFAIP3, AQP1, HMGA1, CHRDL1, CCND2, PPP2R3A, SDC4,
COL9A3, IL6ST, FGG, BEX3, L1CAM, BEX4, TFAP2C, ATP9A, PFKFB3, SCNN1A, CXCL12, TNIK, FHL1, PDE8B, PITX3, OXTR, LGALS1, RGS1, APOB, MAP1LC3B, GM2A, LAMB1, NID2, TCIM, ATF3,
CDK16, SOX10, PTN, GABARAPL1, PIK3CD, FXR1, ARHGEF7, RASSF2, GPC3, NTS, LUM, C1orf115, PXDC1, MIA, KCNJ2, CD200, PHACTR1, DNMT3B, ITGA3, NDUFB8, KIAA0040, TNFSF4, AFP, CHST7, OLFML2A,
CHP1, SEMA5A, STC2, DNAJC12, TPD52, PRG2, WBP1L, MXRA7, SORBS1, CYBRD1, PLP1, FGFR2, JAM2, MGLL, IGF1R, PYGB, KLK5, PPP1R1A, MMP9, LCP1, TCL1A, DCX, HLA-A, FCGBP, GCNT3,
G3BP1, ACKR1, WWC1, SCPEP1, MALL, UBA1, UPP1, SLC6A8, SELE, CPM, HOXD1, PPP1R15A, BIRC3, ARHGAP17, ZFP36L1, MMD, CDH1, PRSS8, MAL, H2AC6, TEX10, IFI16, BCL2A1, LRRC17, PACSIN2,
FEZ1, CLDN7, CD83, ITM2A, FRMD4B, MAFF, KIF2C, PCDH9, DLK1, ADIRF, PRDX6, YBX1, MAGEH1, PLOD2, ZCCHC24, NTRK2, GRB7, TFPI, SORT1, MATN2, WWTR1, CXCL2, HSPA6, IL1B, TCF7L1,
CRK, OGN, SGK1, NFE2L2, NAV2, CX3CL1, ABCA5, MRPS16, STX8, CBS, CAMK2N1, NCAM1, SERPINB2, WLS, DAAM2, ASS1, COL6A1, F3, PRAME, BET1, PLA1A, CXCL5, SLC2A5, TRAF4

Decreased expression (249):
ADI1, RPS4Y1, S100A9, S100P, LGR5, RHOB, GPX2, S100A8, COMP, FERMT1, TMEM45A, ALOX5, GSTT1, KDM5D, TCN1, SDC1, SH3YL1, TXNDC9, RXYLT1, CEMIP, S100A2, NUSAP1, EIF1AY, KRT16, LY6D,
TBX2, TAGLN, RAPSN, COXFA4L2, INHBA, S100A7, KRT7, PTPRN2, RGCC, MS4A6A, NOTCH3, IFI30, IMPA2, FBP1, PRDX2, ELN, PAPSS1, CXCL14, BGN, ACSL1, GCA, SUMO3, MNDA, GLUL, LYZ,
TLR4, TRIB2, MGP, ALOX5AP, NFATC3, SMYD2, HSPA4L, RRM2, ENC1, TOX3, SULF1, DSP, DHFR, SPRR1B, CDCA4, HNMT, MLXIP, NREP, CCR2, AGPAT5, PCLAF, NIP7, PLBD1, FCGR2B, TACC1,
PLEK2, SLC5A6, TMEM176B, CTSZ, NELL2, MAP3K5, MCM6, PAK1, LIMCH1, CNPY3, PSMD10, MMP1, ITGA4, AMACR, PRC1, UCP2, CEACAM6, SLC25A37, CCR1, RPIA, ACTB, UNG, STEAP3, PER2, CD46,
TRIP13, FCGR2A, ARL5A, GNAQ, CLEC4A, ADAT1, NPM3, GAS2, ELP1, SPRR1A, AIMP1, SFRP4, TLR2, ABCB6, CXCR4, DBF4, KLF2, GATA2, MTHFD1, ITGBL1, ABCC3, ALG8, KRT6A, HEATR1, DDX1,
SLC39A6, CSTA, THAP12, MFAP4, SSBP3, CCNB1, GSTA4, LY86, FANCL, LTBP1, USP14, FBXL5, CA9, BHMT, EIF4G1, PDSS1, DCK, CCP110, RTN4, SGMS1, SEH1L, BIN2, OSBPL3, DSC2, S100A12,
MFHAS1, B3GNT2, MRPL42, CCNA2, TRAPPC3, DST, HOXA5, IFRD2, CRLF3, DDX3Y, EREG, RLIG1, SRP72, CLEC7A, FRY, SERPING1, RACGAP1, MAP7, SP2, GDE1, YWHAH, HMGB1, IDH2, CYB5A, TRAPPC8,
ABHD2, AOX1, AK1, MUC5B, HSD11B1, RARRES2, ATP6V1B2, SORD, CA2, KRT6B, MCOLN1, ADAM28, GSAP, COMT, LTF, TIA1, CST3, NUP107, AEBP1, MOXD1, ARID4A, NR1H2, AOPEP, PLAT, SCAMP1,
NNT, FZD2, SERPINB3, CHST2, SRD5A1, CUX1, TMBIM4, SRPRA, CEACAM5, AQP3, SCAF11, ANAPC15, CEP15, HECTD4, SERPINB4, PAH, FGL2, CDC45, DAZAP2, FCER2, MEST, PSCA, CYP1B1, HOXA10, THAP11,
IL7, ASNSD1, ASF1A, PUS7, PTGIS, EIF2AK2, FCGR3B, MAPKAPK5, NFYB, CD1A, YTHDC2, SIX2, RRM1, SDHD, HOXA11, DDX39A, PTGES3, COMMD8, CSK, ACAT1, EPHB2, CENPU, SDHAF3, TYMS
